Gene set: CRCGN015_MCF10A_48H:H14
Species: Homo sapiens
Database: Harmonizome dataset Carcinogenome Chemical Perturbation Carcinogenicity Signatures
Description: methyl methacrylate 32.81 um perturbation at 48 h in MCF10A (Carcinogenome)
Set type: small molecule perturbation
Association: gene-small molecule perturbation associations by differential expression of gene following small molecule perturbation
Measurement: gene expression by L1000 assay

Increased expression (19):
ABL1, CHMP6, FPGS, MAP2K5, CASP2, CDK9, SNX11, AGL, MTA2, PNPO, URM1, SCARA3, EIF5AL1, BTBD1, IGFALS, GLI1, SMG6, EPN2, TMEM14A

Decreased expression (14):
- DHRS7 (dehydrogenase/reductase 7)
- XPNPEP1 (X-prolyl aminopeptidase 1)
- GNAS (GNAS complex locus)
- CALM2 (calmodulin 2)
- ATP5F1E (ATP synthase F1 subunit epsilon)
- NDUFV1 (NADH:ubiquinone oxidoreductase core subunit V1)
- TMEM255A (transmembrane protein 255A)
- RPN2 (ribophorin II)
- SF3B2 (splicing factor 3b subunit 2)
- TUBA1B (tubulin alpha 1b)
- EMC7 (ER membrane protein complex subunit 7)
- SLC25A3 (solute carrier family 25 member 3)
- NELFCD (negative elongation factor complex member C/D)
- PCBP1 (poly(rC) binding protein 1)
